Organism: Homo sapiens
Source: Enrichr library LINCS L1000 Chem Pert
Set type: genes differentially expressed after treatment with a drug or compound
Resource: https://clue.io/

Up-regulated or higher (59):
ABLIM1, ACACB, AKAP9, AOC1, BAZ2B, BHLHE40, CCNG2, CDKN1B, CDKN1C, CLDN3, CTBP2, CXCL14, DACH1, DDIT4, DUSP1, ECHDC3, ENPP2, FGFR2, FOLR1, FOXN3, FZD2, GALC, H2BC8, HMGB2, HSPA1A,
IFI27, IFI6, IFIT1, IFITM1, IGF2BP3, IGL, IRS2, ISG15, JADE2, MAP7, MSLN, MYB, MYLIP, MYO5C, NAV2, NEBL, OAS1, OAS3, PDLIM5, PLCB1, PLCB4, RETREG1, RHOB, RNH1, SCGB1D2,
SKIC8, STAT1, TCF7L2, TES, TFF3, TLK2, TRIM2, TSPAN6, WASHC4

Down-regulated or lower (49):
ADAM28, AK4, AMIGO2, BHLHE41, BTG3, CA2, CAMK2N1, CBR3, CCNE2, CDC25A, CLDN18, CTSH, CTSS, CTSZ, DCK, DDX21, DEFB1, EVI2B, FABP5, FAS, FLRT2, GJA1, HES1, IER3, IL1R2,
IL1RN, IRF8, KYNU, LAPTM4B, LCN2, LPAR6, LTF, MAT2A, MMP7, MYC, NKX3-1, PTGS2, RPL37A, RPS4Y1, S100A9, SCG5, SEMA3C, SERPINA1, SLC4A4, SNAP25, SOWAHC, THBD, TM4SF1, TUBA4A

Set: LJP006 SKBR3 3H-afatinib-1.11
